Panobinostat_NCI-H23
Homo sapiens, Harmonizome dataset Tahoe Therapeutics Tahoe 100M Perturbation Atlas

Panobinostat perturbation in NCI-H23 cell line (Tahoe Therapeutics)

Set type: drug perturbation
Association: gene-drug perturbation associations by differential expression of gene following drug perturbation
Measurement: gene expression by RNA-seq

Increased expression (100):
- TFPI2 (tissue factor pathway inhibitor 2)
- TXNRD1 (thioredoxin reductase 1)
- RTN4 (reticulon 4)
- HSP90B1 (heat shock protein 90 beta family member 1)
- MYH9 (myosin heavy chain 9)
- DLGAP1 (DLG associated protein 1)
- PABPC1 (poly(A) binding protein cytoplasmic 1)
- MKI67 (marker of proliferation Ki-67)
- SLC2A3 (solute carrier family 2 member 3)
- TRIO (trio Rho guanine nucleotide exchange factor)
- GPHN (gephyrin)
- MT2A (metallothionein 2A)
- RPS2 (ribosomal protein S2)
- PPP3R1 (protein phosphatase 3 regulatory subunit B, alpha)
- SYT1 (synaptotagmin 1)
- RUSC2 (RUN and SH3 domain containing 2)
- NCAPD2 (non-SMC condensin I complex subunit D2)
- SBNO1 (strawberry notch homolog 1)
- GOLGA4 (golgin A4)
- KTN1 (kinectin 1)
- KRT18 (keratin 18)
- CAVIN1 (caveolae associated protein 1)
- ITGA6 (integrin subunit alpha 6)
- CENPF (centromere protein F)
- RAB6A (RAB6A, member RAS oncogene family)
- STC1 (stanniocalcin 1)
- RB1CC1 (RB1 inducible coiled-coil 1)
- PRKRIP1 (PRKR interacting protein 1)
- ALCAM (activated leukocyte cell adhesion molecule)
- CRIM1 (cysteine rich transmembrane BMP regulator 1)
- CUL4B (cullin 4B)
- DST (dystonin)
- DTNA (dystrobrevin alpha)
- RECQL (RecQ like helicase)
- NUP58 (nucleoporin 58)
- TMEM41B (transmembrane protein 41B)
- PAWR (pro-apoptotic WT1 regulator)
- PFDN2 (prefoldin subunit 2)
- PNN (pinin, desmosome associated protein)
- SEPTIN9 (septin 9)
- MAGI3 (membrane associated guanylate kinase, WW and PDZ domain containing 3)
- PCNX1 (pecanex 1)
- HSPA5 (heat shock protein family A (Hsp70) member 5)
- RPS6 (ribosomal protein S6)
- ITGA2 (integrin subunit alpha 2)
- TEAD1 (TEA domain transcription factor 1)
- NAMPT (nicotinamide phosphoribosyltransferase)
- ADAM17 (ADAM metallopeptidase domain 17)
- ENAH (ENAH actin regulator)
- ERRFI1 (ERBB receptor feedback inhibitor 1)
- GOLT1B (golgi transport 1B)
- RPLP0 (ribosomal protein lateral stalk subunit P0)
- PTPRM (protein tyrosine phosphatase receptor type M)
- ARHGEF12 (Rho guanine nucleotide exchange factor 12)
- EEIG2 (EEIG family member 2)
- WASL (WASP like actin nucleation promoting factor)
- CTTNBP2NL (CTTNBP2 N-terminal like)
- TOP2A (DNA topoisomerase II alpha)
- PPP3CA (protein phosphatase 3 catalytic subunit alpha)
- CDK6 (cyclin dependent kinase 6)
- FOXN2 (forkhead box N2)
- MED12L (mediator complex subunit 12L)
- KDM7A (lysine demethylase 7A)
- MSN (moesin)
- SPTBN1 (spectrin beta, non-erythrocytic 1)
- CLU (clusterin)
- OSBPL6 (oxysterol binding protein like 6)
- PALS2 (protein associated with LIN7 2, MAGUK p55 family member)
- ADGRB3 (adhesion G protein-coupled receptor B3)
- CLTC (clathrin heavy chain)
- MYL12B (myosin light chain 12B)
- PALS1 (protein associated with LIN7 1, MAGUK p55 family member)
- ATXN2 (ataxin 2)
- LCORL (ligand dependent nuclear receptor corepressor like)
- BRWD3 (bromodomain and WD repeat domain containing 3)
- ANLN (anillin, actin binding protein)
- SLMAP (sarcolemma associated protein)
- CHD1 (chromodomain helicase DNA binding protein 1)
- NGLY1 (N-glycanase 1)
- NOLC1 (nucleolar and coiled-body phosphoprotein 1)
- EPB41L2 (erythrocyte membrane protein band 4.1 like 2)
- JAZF1 (JAZF zinc finger 1)
- SPIRE1 (spire type actin nucleation factor 1)
- SINHCAF (SIN3-HDAC complex associated factor)
- CRACD (capping protein inhibiting regulator of actin dynamics)
- ERBB4 (erb-b2 receptor tyrosine kinase 4)
- MYH10 (myosin heavy chain 10)
- GFPT1 (glutamine--fructose-6-phosphate transaminase 1)
- MSH6 (mutS homolog 6)
- RAB10 (RAB10, member RAS oncogene family)
- DCLK1 (doublecortin like kinase 1)
- H1-0 (H1.0 linker histone)
- NALF1 (NALCN channel auxiliary factor 1)
- BAZ2A (bromodomain adjacent to zinc finger domain 2A)
- GHR (growth hormone receptor)
- PHIP (PHIP subunit of CUL4-Ring ligase complex)
- MIDEAS (mitotic deacetylase associated SANT domain protein)
- PLEC (plectin)
- MIS18BP1 (MIS18 binding protein 1)
- SRPK1 (SRSF protein kinase 1)

Decreased expression (100):
- HSP90AB1 (heat shock protein 90 alpha family class B member 1)
- IMMP2L (inner mitochondrial membrane peptidase subunit 2)
- ITPR2 (inositol 1,4,5-trisphosphate receptor type 2)
- THSD4 (thrombospondin type 1 domain containing 4)
- UBC (ubiquitin C)
- MCL1 (MCL1 apoptosis regulator, BCL2 family member)
- TMSB10 (thymosin beta 10)
- RAD51B (RAD51 paralog B)
- YBX3 (Y-box binding protein 3)
- PDE4D (phosphodiesterase 4D)
- EXOC4 (exocyst complex component 4)
- AHNAK (AHNAK nucleoprotein)
- PDE10A (phosphodiesterase 10A)
- MTHFD1L (methylenetetrahydrofolate dehydrogenase (NADP+ dependent) 1 like)
- HNRNPA2B1 (heterogeneous nuclear ribonucleoprotein A2/B1)
- TAS2R14 (taste 2 receptor member 14)
- RPS27A (ribosomal protein S27a)
- OSMR (oncostatin M receptor)
- VIM (vimentin)
- RIMS2 (regulating synaptic membrane exocytosis 2)
- HMGA2 (high mobility group AT-hook 2)
- WWOX (WW domain containing oxidoreductase)
- PCBP2 (poly(rC) binding protein 2)
- USP34 (ubiquitin specific peptidase 34)
- GBE1 (1,4-alpha-glucan branching enzyme 1)
- POLR2A (RNA polymerase II subunit A)
- ZCCHC7 (zinc finger CCHC-type containing 7)
- WDR70 (WD repeat domain 70)
- ERC1 (ELKS/RAB6-interacting/CAST family member 1)
- EIF4A1 (eukaryotic translation initiation factor 4A1)
- PTPRN2 (protein tyrosine phosphatase receptor type N2)
- AGAP1 (ArfGAP with GTPase domain, ankyrin repeat and PH domain 1)
- ATRX (ATRX chromatin remodeler)
- RBM39 (RNA binding motif protein 39)
- TRIP12 (thyroid hormone receptor interactor 12)
- CSDE1 (cold shock domain containing E1)
- PRELID2 (PRELI domain containing 2)
- CSGALNACT1 (chondroitin sulfate N-acetylgalactosaminyltransferase 1)
- KCNMA1 (potassium calcium-activated channel subfamily M alpha 1)
- EIF4G3 (eukaryotic translation initiation factor 4 gamma 3)
- EIF2AK2 (eukaryotic translation initiation factor 2 alpha kinase 2)
- TANC2 (tetratricopeptide repeat, ankyrin repeat and coiled-coil containing 2)
- ENO1 (enolase 1)
- AFF3 (ALF transcription elongation factor 3)
- PITPNC1 (phosphatidylinositol transfer protein cytoplasmic 1)
- LRPPRC (leucine rich pentatricopeptide repeat containing)
- SMYD3 (SET and MYND domain containing 3)
- RSF1 (remodeling and spacing factor 1)
- AEBP2 (AE binding protein 2)
- BCAS3 (BCAS3 microtubule associated cell migration factor)
- ATP11A (ATPase phospholipid transporting 11A)
- SHANK2 (SH3 and multiple ankyrin repeat domains 2)
- RPL23 (ribosomal protein L23)
- PRH1 (proline rich protein HaeIII subfamily 1)
- NF1 (neurofibromin 1)
- GNB1 (G protein subunit beta 1)
- ZNF638 (zinc finger protein 638)
- PARP14 (poly(ADP-ribose) polymerase family member 14)
- GRAMD1B (GRAM domain containing 1B)
- XRCC5 (X-ray repair cross complementing 5)
- ARB2A (ARB2 cotranscriptional regulator A)
- RNF213 (ring finger protein 213)
- YWHAE (tyrosine 3-monooxygenase/tryptophan 5-monooxygenase activation protein epsilon)
- SFPQ (splicing factor proline and glutamine rich)
- DNAJC5 (DnaJ heat shock protein family (Hsp40) member C5)
- NCOA7 (nuclear receptor coactivator 7)
- ASAP1 (ArfGAP with SH3 domain, ankyrin repeat and PH domain 1)
- HERC4 (HECT and RLD domain containing E3 ubiquitin protein ligase 4)
- SCD (stearoyl-CoA desaturase)
- EML4 (EMAP like 4)
- ATG7 (autophagy related 7)
- IGF1R (insulin like growth factor 1 receptor)
- RYR3 (ryanodine receptor 3)
- SUPT3H (SPT3 homolog, SAGA and STAGA complex component)
- HNRNPC (heterogeneous nuclear ribonucleoprotein C)
- MDGA2 (MAM domain containing glycosylphosphatidylinositol anchor 2)
- FMNL2 (formin like 2)
- DDX5 (DEAD-box helicase 5)
- MBD5 (methyl-CpG binding domain protein 5)
- IFI6 (interferon alpha inducible protein 6)
- ZBTB20 (zinc finger and BTB domain containing 20)
- SPIDR (scaffold protein involved in DNA repair)
- VCP (valosin containing protein)
- ATXN1 (ataxin 1)
- FNDC3B (fibronectin type III domain containing 3B)
- EGFR (epidermal growth factor receptor)
- RERE (arginine-glutamic acid dipeptide repeats)
- YAP1 (Yes1 associated transcriptional regulator)
- DENND1A (DENN domain containing 1A)
- UBAP2L (ubiquitin associated protein 2 like)
- PHF14 (PHD finger protein 14)
- FUS (FUS DNA/RNA binding protein)
- SPDYA (speedy/RINGO cell cycle regulator family member A)
- CDK12 (cyclin dependent kinase 12)
- NAP1L1 (nucleosome assembly protein 1 like 1)
- VPS13B (vacuolar protein sorting 13 homolog B)
- RAB7A (RAB7A, member RAS oncogene family)
- ITGB1 (integrin subunit beta 1)
- BPTF (bromodomain PHD finger transcription factor)
- TRMT11 (tRNA methyltransferase 11)
